# 0198306-0000

Organism: Homo sapiens
Source: DSigDB
Evidence: expression signature from Connectivity Map microarrays

Down in MCF7 cells (10):
SIDT1 EGR3 BMP7 CALHM2 AREG IER5 DUSP4 EGR1 PFKFB3 SPRED2

Up in MCF7 cells (1):
CYP1A1

Down in PC3 cells (10):
ACTB, EIF5A, SDHC, MBNL1, ENO1, F2RL1, ITPR1, TMED2, STIP1, ATP6V1A
